Gene list: nitrofurantoin-7373
Species: Homo sapiens
Database: Harmonizome dataset CMAP Signatures of Differentially Expressed Genes for Small Molecules
Set type: small molecule perturbation
Association: gene-small molecule associations by differential expression of gene following small molecule perturbation
Measurement: gene expression by microarray

Increased expression (99):
- CCDC93 (CCC complex scaffolding subunit CCDC93)
- RAB31 (RAB31, member RAS oncogene family)
- RPAP2 (RNA polymerase II associated protein 2)
- EXOC6B (exocyst complex component 6B)
- SLC12A4 (solute carrier family 12 member 4)
- STARD3 (StAR related lipid transfer domain containing 3)
- MRPL57 (mitochondrial ribosomal protein L57)
- SMPD1 (sphingomyelin phosphodiesterase 1)
- HTR4 (5-hydroxytryptamine receptor 4)
- APOM (apolipoprotein M)
- MMP13 (matrix metallopeptidase 13)
- KITLG (KIT ligand)
- SRC (SRC proto-oncogene, non-receptor tyrosine kinase)
- PAFAH2 (platelet activating factor acetylhydrolase 2)
- LILRA5 (leukocyte immunoglobulin like receptor A5)
- YTHDC1 (YTH N6-methyladenosine RNA binding protein C1)
- MED31 (mediator complex subunit 31)
- IL15 (interleukin 15)
- RGS7 (regulator of G protein signaling 7)
- SERTAD3 (SERTA domain containing 3)
- LIG3 (DNA ligase 3)
- SYN2 (synapsin II)
- FCF1 (FCF1 rRNA-processing protein)
- CNTNAP2 (contactin associated protein 2)
- VAMP1 (vesicle associated membrane protein 1)
- SERBP1 (SERPINE1 mRNA binding protein 1)
- TFAP4 (transcription factor AP-4)
- TBCD (tubulin folding cofactor D)
- CDC14B (cell division cycle 14B)
- EHBP1L1 (EH domain binding protein 1 like 1)
- DDR1-DT (DDR1 divergent transcript)
- ZMIZ2 (zinc finger MIZ-type containing 2)
- ARHGEF10L (Rho guanine nucleotide exchange factor 10 like)
- CDKN1C (cyclin dependent kinase inhibitor 1C)
- SENP6 (SUMO specific peptidase 6)
- SLC35C1 (solute carrier family 35 member C1)
- LSM14B (LSM family member 14B)
- NFKBIL1 (NFKB inhibitor like 1)
- PTGDR2 (prostaglandin D2 receptor 2)
- ERO1B (endoplasmic reticulum oxidoreductase 1 beta)
- LOC399491
- CHRM3 (cholinergic receptor muscarinic 3)
- TMCO6 (transmembrane and coiled-coil domains 6)
- MYO7A (myosin VIIA)
- PPP4R3A (protein phosphatase 4 regulatory subunit 3A)
- PCOLCE (procollagen C-endopeptidase enhancer)
- HOXA4 (homeobox A4)
- KRTAP9-9 (keratin associated protein 9-9)
- BCL2L11 (BCL2 like 11)
- MAGEH1 (MAGE family member H1)
- XYLB (xylulokinase)
- CCNT2 (cyclin T2)
- OAZ3 (ornithine decarboxylase antizyme 3)
- ZNF768 (zinc finger protein 768)
- TRPV1 (transient receptor potential cation channel subfamily V member 1)
- MFNG (MFNG O-fucosylpeptide 3-beta-N-acetylglucosaminyltransferase)
- PTBP3 (polypyrimidine tract binding protein 3)
- EPAS1 (endothelial PAS domain protein 1)
- IL12A (interleukin 12A)
- SAMD4B (sterile alpha motif domain containing 4B)
- IDH2 (isocitrate dehydrogenase (NADP(+)) 2)
- GRK5 (G protein-coupled receptor kinase 5)
- CACNA1A (calcium voltage-gated channel subunit alpha1 A)
- CTNND2 (catenin delta 2)
- H1-4 (H1.4 linker histone, cluster member)
- SCNN1A (sodium channel epithelial 1 subunit alpha)
- SOX30 (SRY-box transcription factor 30)
- MYOZ3 (myozenin 3)
- GPR161 (G protein-coupled receptor 161)
- NR4A1 (nuclear receptor subfamily 4 group A member 1)
- CYP1A2 (cytochrome P450 family 1 subfamily A member 2)
- DDX60 (DExD/H-box helicase 60)
- RECK (reversion inducing cysteine rich protein with kazal motifs)
- RAB3A (RAB3A, member RAS oncogene family)
- TYRO3 (TYRO3 protein tyrosine kinase)
- KHDRBS1 (KH RNA binding domain containing, signal transduction associated 1)
- ZKSCAN5 (zinc finger with KRAB and SCAN domains 5)
- SIRT3 (sirtuin 3)
- PROC (protein C, inactivator of coagulation factors Va and VIIIa)
- CFLAR (CASP8 and FADD like apoptosis regulator)
- BTG2 (BTG anti-proliferation factor 2)
- PGM5 (phosphoglucomutase 5)
- TRAV8-3 (T cell receptor alpha variable 8-3)
- EFEMP1 (EGF-like fibulin extracellular matrix protein 1)
- RARG (retinoic acid receptor gamma)
- TLE4 (TLE family member 4, transcriptional corepressor)
- DOHH (deoxyhypusine hydroxylase)
- RNF125 (ring finger protein 125)
- FGFR1 (fibroblast growth factor receptor 1)
- DHRS12 (dehydrogenase/reductase 12)
- ANXA10 (annexin A10)
- ULK2 (unc-51 like autophagy activating kinase 2)
- GGA2 (golgi associated, gamma adaptin ear containing, ARF binding protein 2)
- PVT1 (Pvt1 oncogene)
- AAGAB (alpha and gamma adaptin binding protein)
- H3-4 (H3.4 histone, cluster member)
- MFHAS1 (multifunctional ROCO family signaling regulator 1)
- ADGRL1 (adhesion G protein-coupled receptor L1)
- PGAP1 (post-GPI attachment to proteins inositol deacylase 1)

Decreased expression (99):
- ADAM15 (ADAM metallopeptidase domain 15)
- ALDH2 (aldehyde dehydrogenase 2 family member)
- ANG (angiogenin)
- ARHGAP12 (Rho GTPase activating protein 12)
- ARMC6 (armadillo repeat containing 6)
- ASCC2 (activating signal cointegrator 1 complex subunit 2)
- ATAD2B (ATPase family AAA domain containing 2B)
- ATOX1 (antioxidant 1 copper chaperone)
- BAG4 (BAG cochaperone 4)
- CAPN5 (calpain 5)
- CCDC106 (coiled-coil domain containing 106)
- CDC42EP1 (CDC42 effector protein 1)
- CDH7 (cadherin 7)
- CEMIP2 (cell migration inducing hyaluronidase 2)
- CLDN15 (claudin 15)
- CLEC10A (C-type lectin domain containing 10A)
- CNKSR1 (connector enhancer of kinase suppressor of Ras 1)
- CTDP1 (CTD phosphatase 1)
- CTSK (cathepsin K)
- CWC25 (CWC25 spliceosome associated protein)
- CYB5R1 (cytochrome b5 reductase 1)
- DCAF13 (DDB1 and CUL4 associated factor 13)
- DDIT4 (DNA damage inducible transcript 4)
- DYNC1I1 (dynein cytoplasmic 1 intermediate chain 1)
- EDC3 (enhancer of mRNA decapping 3)
- EEIG1 (estrogen-induced osteoclastogenesis regulator 1)
- ELP6 (elongator acetyltransferase complex subunit 6)
- ENTPD5 (ectonucleoside triphosphate diphosphohydrolase 5)
- ERN2 (endoplasmic reticulum to nucleus signaling 2)
- ETV4 (ETS variant transcription factor 4)
- FBXO5 (F-box protein 5)
- FCHO1 (FCH and mu domain containing endocytic adaptor 1)
- FSD1 (fibronectin type III and SPRY domain containing 1)
- GABPA (GA binding protein transcription factor subunit alpha)
- GLDC (glycine decarboxylase)
- GRPR (gastrin releasing peptide receptor)
- GTF2H2B (general transcription factor IIH subunit 2B (pseudogene))
- H2AC14 (H2A clustered histone 14)
- IKZF5 (IKAROS family zinc finger 5)
- IMPDH1 (inosine monophosphate dehydrogenase 1)
- IREB2 (iron responsive element binding protein 2)
- KIF16B (kinesin family member 16B)
- LIMS2 (LIM zinc finger domain containing 2)
- LNPEP (leucyl and cystinyl aminopeptidase)
- LPAR3 (lysophosphatidic acid receptor 3)
- LY6G5C (lymphocyte antigen 6 family member G5C)
- LYRM2 (LYR motif containing 2)
- MACROD1 (mono-ADP ribosylhydrolase 1)
- MAST3 (microtubule associated serine/threonine kinase 3)
- MBIP (MAP3K12 binding inhibitory protein 1)
- MCC (MCC regulator of Wnt signaling pathway)
- METTL25B (methyltransferase like 25B)
- MFGE8 (milk fat globule EGF and factor V/VIII domain containing)
- MICAL3 (microtubule associated monooxygenase, calponin and LIM domain containing 3)
- MYL5 (myosin light chain 5)
- MYO1D (myosin ID)
- NABP2 (nucleic acid binding protein 2)
- NCS1 (neuronal calcium sensor 1)
- NECAP2 (NECAP endocytosis associated 2)
- OAS3 (2'-5'-oligoadenylate synthetase 3)
- PAF1 (PAF1 component of Paf1/RNA polymerase II complex)
- PAK3 (p21 (RAC1) activated kinase 3)
- PLCD1 (phospholipase C delta 1)
- PRPF8 (pre-mRNA processing factor 8)
- PRR7 (proline rich 7, synaptic)
- PTPN6 (protein tyrosine phosphatase non-receptor type 6)
- RAB3IL1 (RAB3A interacting protein like 1)
- RANBP17 (RAN binding protein 17)
- RBM47 (RNA binding motif protein 47)
- REV1 (REV1 DNA directed polymerase)
- RGL1 (ral guanine nucleotide dissociation stimulator like 1)
- RHOC (ras homolog family member C)
- RNF170 (ring finger protein 170)
- S100A9 (S100 calcium binding protein A9)
- SAMD9 (sterile alpha motif domain containing 9)
- SCEL (sciellin)
- SELENOP (selenoprotein P)
- SLC22A4 (solute carrier family 22 member 4)
- SLC25A40 (solute carrier family 25 member 40)
- SPTLC3 (serine palmitoyltransferase long chain base subunit 3)
- SYTL2 (synaptotagmin like 2)
- TBX19 (T-box transcription factor 19)
- TLR2 (toll like receptor 2)
- TMC7 (transmembrane channel like 7)
- TMEM268 (transmembrane protein 268)
- TRAF6 (TNF receptor associated factor 6)
- TRAPPC2 (trafficking protein particle complex subunit 2)
- TRIM9 (tripartite motif containing 9)
- TSPAN15 (tetraspanin 15)
- VPS39 (VPS39 subunit of HOPS complex)
- WDR76 (WD repeat domain 76)
- YWHAH (tyrosine 3-monooxygenase/tryptophan 5-monooxygenase activation protein eta)
- ZBTB44 (zinc finger and BTB domain containing 44)
- ZMAT5 (zinc finger matrin-type 5)
- ZNF282 (zinc finger protein 282)
- ZNF34 (zinc finger protein 34)
- ZNF480 (zinc finger protein 480)
- ZNF552 (zinc finger protein 552)
- ZNF668 (zinc finger protein 668)
